Gene set: CPC009 A549 6H-stk661558-10.0
Species: Homo sapiens
Database: Enrichr library LINCS L1000 Chem Pert
Set type: genes differentially expressed after treatment with a drug or compound
Resource: https://clue.io/

Up-regulated or higher (58):
AAK1, ADH5, AKAP13, ASRGL1, ATP11B, ATRAID, BBS4, C2CD5, C5, CDH3, CFAP68, CIB2, CTBP2, CUL4B, CYP3A43, DENR, DNTTIP2, EDA, EDA2R, EIF4B, EZH1, FUBP1, GRID2, HEATR1, HNRNPH2,
JUN, MLLT11, MNAT1, NOTCH1, NQO2, PLSCR2, PLXDC1, PLXNA1, PODXL, POLR3F, PSMA7, PWP1, RFPL2, RFX1, RGS5, RIMS2, RNASEH2A, RPL31, SIKE1, SLC22A1, SLC29A1, SLC30A10, SLC38A6, SLC3A2, SNAPC3,
SNCA, SOX11, SQLE, SRC, SSTR3, TRIM13, ZNF839, ZPBP

Down-regulated or lower (31):
- AMDHD2 (amidohydrolase domain containing 2)
- ATP5MJ (ATP synthase membrane subunit j)
- BBLN (bublin coiled coil protein)
- BLZF1 (basic leucine zipper nuclear factor 1)
- CACNA1I (calcium voltage-gated channel subunit alpha1 I)
- CALY (calcyon neuron specific vesicular protein)
- CHD7 (chromodomain helicase DNA binding protein 7)
- DPT (dermatopontin)
- DTX2 (deltex E3 ubiquitin ligase 2)
- FGA (fibrinogen alpha chain)
- FTSJ1 (FtsJ RNA 2'-O-methyltransferase 1)
- HOXB8 (homeobox B8)
- IL6ST (interleukin 6 cytokine family signal transducer)
- KLHL20 (kelch like family member 20)
- LAMB4 (laminin subunit beta 4)
- LHCGR (luteinizing hormone/choriogonadotropin receptor)
- MPP3 (MAGUK p55 scaffold protein 3)
- NOS2 (nitric oxide synthase 2)
- NPR2 (natriuretic peptide receptor 2)
- PLSCR1 (phospholipid scramblase 1)
- PRAF2 (PRA1 domain family member 2)
- PRR5 (proline rich 5)
- RREB1 (ras responsive element binding protein 1)
- SEC23A (SEC23 homolog A, COPII component)
- SMC4 (structural maintenance of chromosomes 4)
- SNHG20 (small nucleolar RNA host gene 20)
- STAT3 (signal transducer and activator of transcription 3)
- TMT1A (thiol methyltransferase 1A)
- ULK2 (unc-51 like autophagy activating kinase 2)
- ZWILCH (zwilch kinetochore protein)
- ZXDC (ZXD family zinc finger C)
